Organism: Mus musculus
Source: Enrichr library RNA-Seq Disease Gene and Drug Signatures from GEO
Set type: genes differentially expressed between conditions of a GEO RNA-seq study
Resource: http://www.ncbi.nlm.nih.gov/geo/

Up-regulated or higher (497):
Bop1, Map4, Epas1, Tubb2b, Herc1, Ubap2, Hspb1, Trim44, Sh3d19, Birc6, Mcm3, Lgals1, Prkci, Nup50, Ubc, Shc1, Pml, Eef2, Rpl10a, Khdc3, Llgl2, Eef1a1, Mbtps1, Cdc42bpb, Hspg2,
Hcfc1, Jade1, Cbx7, Ago2, Zc3h13, Eif3d, Rrm1, Numa1, Hdlbp, Wdr6, Sec61a1, Ncapd2, Eif3a, Mcm4, Bptf, Erf, Niban2, Dag1, Tpt1-ps3, Arid1a, Ftl1-ps1, Tmem131, Zfp710, Marcksl1, Gpalpp1,
Atp6-ps, Tcf20, Fasn, Sptbn1, Gtse1, Kansl2, Cltc, Fat1, Parvb, Helz, Mdh2, Odc1, Dppa5a, Ddb1, Gpd2, Maged1, Iqgap1, Pmm1, Pnpla8, Tcf25, Dpp3, Ylpm1, Espl1, Amotl2, Ckap5,
Arid2, Rpl3-ps1, Wdr1, Cand1, Usp34, Dido1, Gcn1, Cbx5, Snu13, Bend3, Ash2l, St13, Mat2a, Mlec, Ptprf, Cnn3, Phf5a, Uba1, Gtf3c1, Txnrd1, Kmt2d, Supt5, Plcb3, Ptgfrn, Srrm1,
Mga, Pdha1, Gpi1, Ice1, Gm15459, Mthfd1, Ddx54, Col18a1, Gldc, Bag6, Npc2, Wdtc1, Ezr, Smarca4, Itga5, Dnmt1, Tsc22d1, Nid1, Sbf1, Agrn, Kmt2b, Nkx6-3, Cad, Pcbp2, Supt6,
Tonsl, L3mbtl2, Anapc1, Atxn10, Nacc1, Ubqln4, Gnpda1, Slc39a4, Rapgef1, Diaph1, Pum1, Senp1, Macf1, Aqr, Gpx2, Mprip, Flna, Slc38a4, Racgap1, Pgam1-ps2, B3gnt7, Pkp4, Cic, Fem1b, Apoe,
Pprc1, Mt2, Ahsa1, Afdn, Golga4, Zc3h7b, Nsf, Bahcc1, Prrc2a, Ncaph2, Lama5, Gm42669, Larp4, Cbr3, Myo10, Ubr5, Irf2bpl, Twf1, Larp1, Parp1, Nup214, Laptm5, Gm5537, Cldn4, Cyb5r3,
Gm10359, Smarcc1, Nid2, Nsd1, Puf60, Utp20, Ubr4, Rps26, Ehmt2, Ogdh, Lama1, Foxp4, Ccar2, Uck2, Limk2, Slc39a14, Zbed4, Tln1, Actn1, Ptms, Sall1, Prrc2b, Atrx, Slc6a6, Lasp1,
Atf4, Akap12, Pim3, Tubb4b, Tarbp2, Upf1, Dync1h1, Rnf44, Snrpb, Zfp106, Ucp2, Trim25, Gart, Eif3l, Prdx6, Usp9x, Mcm7, Eif4b, Itga3, Plec, Rbm14, Ckap4, Smg1, Foxh1, Inpp5d,
Tet1, Myo1c, Ncor1, G3bp1, Tmbim6, Ctnna1, Ass1, Cap1, Tagln2, Kdm5b, Setd5, L1td1, Klhl13, Noct, Ubb, Abcc5, Lrp2, Mdn1, Slc38a1, Bcam, Rrbp1, Dusp9, Trp53, Aff4, Hectd1,
Tns3, Mcm2, Setdb1, Raf1, Prpf8, Rbpj, Mycbp2, Rpa1, Mcm5, Huwe1, Nisch, Gm10052, Grk6, Cdkn1c, Calr, Myo1f, Vars1, Tfcp2l1, Actn4, Dlg5, Nup93, Kat6b, Tuba1c, Actg1, Tubb5,
Psmd3, Ap2m1, Cnot1, Ltbp4, Sec31a, Ddx21, Aplp2, Poldip3, Nectin2, Gfpt2, Atp1a1, Srebf2, Ahnak, Flnb, Cemip2, Actb, Lamc1, Jup, Lamb1, Atp2a2, Ep300, Rpl8, Sf3b3, Ankrd11, Pabpc1,
Aldh2, Hspa5, Prx, Nufip1, Tpr, Aff1, Mybbp1a, Tuba1a, Morf4l2, Zfp706, Etnk1, Lap3, Nup205, Hsd17b14, Eif4g1, Eif4a-ps4, Tacc2, Gatad2a, Ptk7, Prrc2c, Myof, Capn1, Pcbp1, Sqstm1, Pign,
Ddx17, Ehd1, Trip12, Fth1, Hsp90ab1, Eftud2, Adsl, Spen, Aco2, Ilf3, Gpx4, Tkt, Xpo7, Il6st, Pcnt, Dnajc13, Dynlt1b, Apc, Glud1, Etv4, Sugt1, Baz2a, Rangap1, Copz1, Myh10,
Srcap, Dmtn, Csnk1e, Chd4, Ktn1, Dctn2, Git1, Kdm5c, Dhx9, Rps4l, Mid1, Acaca, Nup98, Hyou1, Ankrd17, Eif3b, Mief1, Med13l, Cdc20, Ccnd1, Ccne1, Rrp7a, Gm8203, Tuba1b, Capns1,
Ep400, Usp24, Sucla2, Ss18, P4hb, Snrnp200, Slc6a8, Timeless, Tpt1, Ubr3, Fxyd6, Thrap3, Nup188, Piezo1, Mapk6, Ubap2l, Cyc1, Scaf11, Vim, Ptbp1, Gm12671, Dst, Nf2, Slc25a3, Dlst,
Hmga1b, Polr2a, Ranbp2, Gm17132, Srrm2, Cpsf1, Copa, Baz1b, Elovl6, Hspa8, Nono, Rps6ka1, Lrrc59, Hnrnpa1, Acly, Scrib, Eif4h, Mt1, Mki67, Vcl, Sec16a, Mcrs1, Sdha, Tgm1, Myh9,
Arhgap39, Arhgdia, Kpnb1, Hip1, Txn2, Smarcd1, Rbfox2, Enc1, Fndc3a, Sptan1, Fn1, Cluh, Atp5f1a, Ywhag, Rnf10, Akr1a1, Golm1, Tjp2, Ctdsp2, Arf3, Msn, Usp22, Cs, Med4, Ccnd3,
Mylpf, Ctnnb1, Ddx23, Sim2, Vcp, Ftsj3, Clic4, Peg10, Ncoa3, Nop56, Spry2, Plxna1, Nedd4, Ube4b, Brd1, Cds2, Erdr1x, Ly6e, Hsp90aa1, Klf5, H2ax, Gpt2, Gm42927, Uhrf1, Ewsr1,
Plxnb2, Usp5, Pgd, Actr2, Eif4g2, Tulp4, Bltp1, Sec24c, Esrrb, Dhcr24, Son, Ctbp2, Akap11, Rrm2, Niban1, Tuba4a, Tcof1, Slc38a2, Gm10175, Trrap, Itga6, Samm50

Down-regulated or lower (497):
Mageb16, Gm8355, Rps6, Rps6-ps4, Rps27l, Gnpnat1, Syncrip, mt-Atp8, Zfp981, Cct4, Aass, Cct8, Ranbp1, Lars2, Hmgn1, Thumpd1, Cox7c, Slc2a3, Srsf6, Eif3m, Ipo7, Cetn3, Gm9843, Trim59, Oga,
Rbm3, Adk, Carnmt1, Tubb3, Ppp1r14b, Rpl13a, Slc16a3, Rpl17, Pkm, Gm13841, Pcnp, Nars1, Rps15a, Morc3, Rps3a2, mt-Nd4l, Gm10275, Eno1, Ywhaq, Rps5, Rpl32, Nop10, Cd59b, Calm1, Aars1,
Fkbp3, Mdm4, Bex3, Gm28661, Cct2, Rpl26, Rnf138, Slc2a1, Mthfd2, Rpl7, Zfp42, Zfp984, Rps27a, Psmb4, Set, Atp5pd, Atp5mk, Eif3j2, Ptp4a1, Lyar, Rpl23, Sae1, Slc19a2, Eif2s2, Zfp980,
Bcat1, Ppp1cc, Prdx1, Idi1, Eif1ax, Eif1a, Naca, Pgk1, Selenoh, Ankrd10, Pfkp, Psat1, Utf1, Trnt1, Tm9sf2, Nifk, Rnmt, Snrpe, Atp5pb, Eif3g, Hspd1, Fbl, Smarcad1, Rpl24, Nup43, mt-Nd3,
Farsb, Bud31, Erh, Rfc4, Luc7l3, Cycs, Rps3a3, Eif1, Rplp0, Sumo2, Noc2l, Zfp992, Rpl37rt, Eif4a1, Taf15, Polr2m, Rpl11, Ghitm, Sms, Nudcd2, Ldha, Rps8, Tomm7, Cars1, mt-Cytb,
Gm10163, Myl6, Upp1, Npm3, Zfp987, Gm28438, Anp32a, Ppp4r3a, Eif2s1, Gm8210, Rps4x, Rpl15, Prps1, Prrc1, Basp1, Sars1, Nras, Timcc, Mybl2, Rps21, Dnajb6, Setd3, Gm4631, Egr1, Fkbp4,
Nudc, Zfp991, Mars1, Uchl1, Rps2, Gdi2, Pdap1, Wars1, Zfp57, Cfl1, Rpl10, Stmn1, Gm4332, Ywhae, Nucks1, Gm10053, Hells, Cfdp1, Ybx1, Rps20, mt-Atp6, Rps25, Tsn, Spry4, Gm7536,
Slc25a4, Zfp207, Rpl31, Dnmt3l, Elob, Epop, Fkbp1a, Rps12-ps3, Csnk1a1, Uba52rt, Gm29216, Rsl24d1, Trh, Cbx1, Srsf1, Morc1, Ifitm2, Stmn2, Prpf38a, Brix1, Cdv3, Tro, Eno1b, Eif4e, Gm5641,
Shmt2, Yy1, Ipo5, Tsnax, Cul3, Rsl1d1, Lin28a, Skp1, Hnrnpu, Luc7l2, Psmc6, Mrfap1, Eif5a, G3bp2, Aasdhppt, Txnl1, Ptges3, Yars1, Magoh, Cdc37, Cops6, H2az1, Mrpl24, Ccng1, Hax1,
Tgif1, Sf3b6, Arl6ip1, Orc2, Bnip3, Nap1l1, Snrpd1, Gm45038, Gm10177, Bcas2, Eprs1, Rpl9, Rpl36a, Rpl12, Gm15500, Ostc, Zmym1, Ppa1, Rpl35rt, Nme1, H3f3a, Rpl18, Psma6, Wdr43, Rpl35a,
Rplp1, Ube2n, Sub1, Rpl39, Bzw1, Nutf2-ps1, Rpl6, Gm21092, Nsun2, Smndc1, Pgam1, Rps13-ps1, Rex2, Serf2, Bnip3l, Srsf3, Hnrnpl, Zfp985, mt-Nd5, Cdk4, mt-Nd2, Spp1, Rplp2, Pck2, Mcl1,
Gpbp1, Sinhcaf, Psmc1, Srsf7, Anp32b, Btf3, U2af1, Gm12191, Rps2-ps10, Glo1, Xpo1, Anapc5, Umps, Nsa2, Rpl13, Rabggtb, Eif4a2, Snrpd2, Lypla1, Mllt6, Vbp1, Cbx3, Ppia, Timm8a1, Zmat2,
Eif4ebp1, Chordc1, Hmgb1, Pclaf, Zfp534, Serbp1, Timm23, Strap, Ube2d3, Bax, Rack1, Rps14, Chchd2, Mkrn1, Sod1, Cox6c, Cnpy1, Snrpg, Tardbp, Snrpb2, Mycn, Nucleolin, Acp1, Dnah8, Tex10,
Pttg1, Clns1a, Tmem72, Pim2, Cmpk1, Cyb5r1, Dstn, Ak4, Tars1, Rsrp1, Rps27, Gm9531, Rpl36al, Impdh2, Senp3, Ca2, Eif3e, Mtf2, Swi5, Fsaf1, Nop58, Rpl10-ps3, Pfn1, Pals2, Psmd6,
Zfp979, Gnl3, Rpl14, Pdzd4, Enah, Rpl38, GM20390, Rps18, Gpx1, Hnrnpf, Sarnp, Tpi1, Eif3k, Ran, Calm2, Vapa, mt-Nd6, Amd1, Bccip, Mrpl45, Zfp600, Rpl27-ps3, Srsf10, Asns, mt-Nd1,
Hspa4, Dnaja1, Pfkl, mt-Co3, Cacybp, Pno1, Gng5, Gnai3, Rpl30, Tcea3, Dnajc7, Tra2b, Dpy30, Ddx18, Ifitm1, Gm17131, Psph, Dynll1, Sumo1, Rpl21, Bzw2, Slc7a3, Adh5, Rps24, Phgdh,
Bex1, Mrpl15, Hspe1, Yes1, Ppid, Hdac1-ps, Caprin1, Rps19, Fh1, Lars1, Gm10123, Nol7, Tomm70a, Get3, mt-Co2, Rpl7l1, Rbbp4, Ccnd2, Rpl37, Rps23, GM13225, Ak2, Rpl19, Cripto, Klf2,
Rpsa, Sox2, Rps16, Ptma, Gars1, Dnajc2, Rpl37a, Cops2, Rpl4, Rad23b, Akr1b1, Selenow, Fxr1, Zfp988, Dek, Pou5f1, Rpl22, Cnbp, Rpl34-ps1, Cnpy2, Mrpl18, Psmd12, mt-Co1, Snrpd3, Ybx3,
Trp53inp1, Rpl36, Rpl31-ps8, Rps10, Ppp1cb, Hnrnpc, Rars1, Erhrt-ps, mt-Nd4, Zfp998, Rpl3, Etf1, Rps23-ps1, Wdr5, Cct5, Glrx3, Prelid1, Rps17, Snx5, Grb10, Eed, Dctpp1, Rpl35, Tcea1, Slc3a2,
Ppil1, Ube2s, Rps27a-ps3, Rps7-ps3, Rbm39, Ola1, Rpl27a, Npm1, Hspbap1, Rbm8a, Manba, Dtymk, Phb1, Naa50, Nme2, Morf4l1, Yme1l1, Tdh, Gapdh, Mettl16, Rpl22l1

Gene list: Sim2 Embryonic stem cells Expression GSE59373
Study: GSE59373
